Organism: Homo sapiens
Source: Harmonizome dataset LINCS L1000 CMAP Signatures of Differentially Expressed Genes for Small Molecules
Set type: small molecule perturbation
Association: gene-small molecule associations by differential expression of gene following small molecule perturbation
Measurement: gene expression by L1000 assay

Increased expression (58):
- 1060P11.3
- ARID4B (AT-rich interaction domain 4B)
- ATF3 (activating transcription factor 3)
- BCL3 (BCL3 transcription coactivator)
- BEX1 (brain expressed X-linked 1)
- BEX3 (brain expressed X-linked 3)
- CADM1 (cell adhesion molecule 1)
- CCL20 (C-C motif chemokine ligand 20)
- CCNL1 (cyclin L1)
- CDC42BPA (CDC42 binding protein kinase alpha)
- CGRRF1 (cell growth regulator with ring finger domain 1)
- CHIC2 (cysteine rich hydrophobic domain 2)
- CLU (clusterin)
- CNN3 (calponin 3)
- CXCL10 (C-X-C motif chemokine ligand 10)
- CXCL2 (C-X-C motif chemokine ligand 2)
- DEPP1 (DEPP autophagy regulator 1)
- DUSP6 (dual specificity phosphatase 6)
- EFNA1 (ephrin A1)
- EGFR (epidermal growth factor receptor)
- EGR1 (early growth response 1)
- FCER1A (Fc epsilon receptor Ia)
- FOXO1 (forkhead box O1)
- GADD45A (growth arrest and DNA damage inducible alpha)
- GADD45B (growth arrest and DNA damage inducible beta)
- GEM (GTP binding protein overexpressed in skeletal muscle)
- HES1 (hes family bHLH transcription factor 1)
- ICAM1 (intercellular adhesion molecule 1)
- IFRD1 (interferon related developmental regulator 1)
- IKBKE (inhibitor of nuclear factor kappa B kinase subunit epsilon)
- INPP1 (inositol polyphosphate-1-phosphatase)
- IRF1 (interferon regulatory factor 1)
- JUNB (JunB proto-oncogene, AP-1 transcription factor subunit)
- KRT15 (keratin 15)
- LOC100272216
- LRIG1 (leucine rich repeats and immunoglobulin like domains 1)
- LYPD1 (LY6/PLAUR domain containing 1)
- MAFF (MAF bZIP transcription factor F)
- NFE2L2 (NFE2 like bZIP transcription factor 2)
- NFKBIA (NFKB inhibitor alpha)
- PDE9A (phosphodiesterase 9A)
- PER2 (period circadian regulator 2)
- PLCB4 (phospholipase C beta 4)
- PTBP2 (polypyrimidine tract binding protein 2)
- RELB (RELB proto-oncogene, NF-kB subunit)
- RFTN1 (raftlin, lipid raft linker 1)
- RND3 (Rho family GTPase 3)
- SLC2A6 (solute carrier family 2 member 6)
- SOX9 (SRY-box transcription factor 9)
- SPINK2 (serine peptidase inhibitor Kazal type 2)
- TF (transferrin)
- TIMM9 (translocase of inner mitochondrial membrane 9)
- TIPARP (TCDD inducible poly(ADP-ribose) polymerase)
- TLE1 (TLE family member 1, transcriptional corepressor)
- TNFAIP3 (TNF alpha induced protein 3)
- TOGARAM1 (TOG array regulator of axonemal microtubules 1)
- TRIO (trio Rho guanine nucleotide exchange factor)
- ZNF451 (zinc finger protein 451)

Decreased expression (58):
- HSPA1A (heat shock protein family A (Hsp70) member 1A)
- TMED2 (transmembrane p24 trafficking protein 2)
- MARCKSL1 (MARCKS like 1)
- PXMP2 (peroxisomal membrane protein 2)
- EIF4EBP1 (eukaryotic translation initiation factor 4E binding protein 1)
- CCT2 (chaperonin containing TCP1 subunit 2)
- TLCD3A (TLC domain containing 3A)
- FHL1 (four and a half LIM domains 1)
- CTSH (cathepsin H)
- TMEM243 (transmembrane protein 243)
- ENO1 (enolase 1)
- RPS11 (ribosomal protein S11)
- TKT (transketolase)
- SLC25A6 (solute carrier family 25 member 6)
- POSTN (periostin)
- RNASET2 (ribonuclease T2)
- DNAJB1 (DnaJ heat shock protein family (Hsp40) member B1)
- PRDX4 (peroxiredoxin 4)
- PGK1 (phosphoglycerate kinase 1)
- AKR1C3 (aldo-keto reductase family 1 member C3)
- TUBB (tubulin beta class I)
- MLEC (malectin)
- SEL1L3 (SEL1L family member 3)
- GREM1 (gremlin 1, DAN family BMP antagonist)
- FGF13 (fibroblast growth factor 13)
- B3GNT1
- HSPD1 (heat shock protein family D (Hsp60) member 1)
- AHCY (adenosylhomocysteinase)
- PEBP1 (phosphatidylethanolamine binding protein 1)
- TFRC (transferrin receptor)
- IFITM2 (interferon induced transmembrane protein 2)
- VAT1 (vesicle amine transport 1)
- BLTP2 (bridge-like lipid transfer protein family member 2)
- CDC42 (cell division cycle 42)
- CD99 (CD99 molecule (Xg blood group))
- SLC6A8 (solute carrier family 6 member 8)
- ADIRF (adipogenesis regulatory factor)
- FCGRT (Fc gamma receptor and transporter)
- S100P (S100 calcium binding protein P)
- HPRT1 (hypoxanthine phosphoribosyltransferase 1)
- HSP90B1 (heat shock protein 90 beta family member 1)
- SLC1A1 (solute carrier family 1 member 1)
- HSPA8 (heat shock protein family A (Hsp70) member 8)
- S100A10 (S100 calcium binding protein A10)
- HSPB8 (heat shock protein family B (small) member 8)
- CDKN1A (cyclin dependent kinase inhibitor 1A)
- CXCL12 (C-X-C motif chemokine ligand 12)
- TMEM97 (transmembrane protein 97)
- ARPP19 (cAMP regulated phosphoprotein 19)
- DNTT (DNA nucleotidylexotransferase)
- EIF2S3 (eukaryotic translation initiation factor 2 subunit gamma)
- MME (membrane metalloendopeptidase)
- MTHFD2 (methylenetetrahydrofolate dehydrogenase (NADP+ dependent) 2, methenyltetrahydrofolate cyclohydrolase)
- ADAM10 (ADAM metallopeptidase domain 10)
- IMPA2 (inositol monophosphatase 2)
- GNPTAB (N-acetylglucosamine-1-phosphate transferase subunits alpha and beta)
- MAT2A (methionine adenosyltransferase 2A)
- MAN1A1 (mannosidase alpha class 1A member 1)

Set: BRD-K80348542_-666_HEPG2_6.0_h_10.0_um
